# Stranded Er Paired Adjacent GSE103001 1

Organism: Homo sapiens
Source: Enrichr library RNAseq Automatic GEO Signatures Human
Set type: genes differentially expressed between conditions of a GEO RNA-seq study

Up-regulated or higher (250):
ACBD6, ADAM8, ADAMTS14, ADSS2, AGR2, AGR3, ANKRD22, ANKRD30B, ANO9, ANXA9, AP1M2, ARMC9, ASPM, AZIN2, B4GALNT4, BCAS4, BHLHE40, BICDL1, BSPRY, BUB1, C1QTNF6, C3orf80, C4A, CA12, CACNA1D,
CAPN13, CASP6, CBX4, CCDC78, CCN4, CCNB1, CCNE2, CCP110, CDC42SE1, CDCP1, CDH11, CDK1, CDK7, CENPF, CENPH, CENPK, CEP85, CERS2, CERS6, CFAP157, CFAP45, CFAP99, CFB, CHTF18, CILP2,
CLBA1, CLEC5A, CLGN, COG2, COL10A1, COL11A1, COL1A1, COMP, CORO2A, CPNE7, CREB3L4, CTHRC1, CXCL10, DEGS2, DLG3, DNAH14, DOP1B, EEF1A2, EEIG1, EFNA4, ENTPD7, ERBB3, ERMP1, ESR1, EVL,
EZH2, EZR, FANCD2, FAP, FBP1, FCGR1A, FGD3, FN1, FUT8, GALE, GALNT6, GALNT7, GAPT, GATA3, GGCT, GJB2, GK, GOLM1, GPATCH2, GPR132, GPR160, GPRC5A, H2AC13, H2AC17, H2BC15,
H2BC5, HAGHL, HAT1, HELLS, HHAT, HMGN1, HPN, HSD17B6, HSD17B7, IFT56, IL18, IL21R, IL9R, INHBA, JPT2, KCNJ11, KDM5B, KHDC4, KIF26B, KNL1, KRT8, LAMP5, LCA5L, LLGL2, LRBA,
LRRC15, LRRC56, MACROH2A1, MAGED2, MARCKSL1, MARVELD2, MATN3, MELK, MICAL2, MLLT11, MLPH, MMP11, MMP13, MSI2, MUC1, MYO6, NANS, NAT1, NHERF1, NHSL3, NMRAL1, NPNT, NUP210, NVL, OCIAD2,
OLR1, P3H4, P4HA3, PAFAH1B3, PAQR4, PARD6B, PASK, PBK, PHKG2, PIP5K1A, PITX1, PKMYT1, PLAAT4, PLAUR, PLPP4, POLB, POSTN, PRR15, PRSS22, PSD4, PTK6, PTK7, PTPRJ, PYCR1, RAB11FIP4,
RAB26, RAD17P1, RAD51AP1, RASEF, RCC1, RCOR3, RHBDL1, RHPN1, ROGDI, RP11-553D4.2, RSPH1, RUNX1, RUNX2, S100A14, SACK1H, SALL4, SCG2, SDS, SH3BGRL, SHTN1, SIDT1, SLC12A8, SLC20A1, SLC24A2, SLC2A10,
SLC44A4, SLC4A8, SLC50A1, SMIM22, SORD, SOX12, SPATA24, SRMS, SRPK1, SSX2IP, ST6GAL2, STMND1, STRBP, STRIP2, STX1B, STXBP2, SYCP2, SYNDIG1, SYT17, TBC1D30, TBC1D9, TJP3, TK1, TMC5, TMEM63C,
TMEM87B, TOP2A, TPBG, TPD52, TPRN, TRAF5, TRIM59, TRPS1, TSPAN1, TSPAN13, TTC6, TUFT1, UBE2T, UHRF1, UNC5B, VAV3, VMP1, WNT7B, XBP1, ZBTB42, ZG16B, ZNF239, ZNF281, ZNF552, ZNF678

Down-regulated or lower (250):
IGSF10, MT1X, ADGRF5, ECRG4, LPL, VEGFD, CAV2, GALNT15, CHST3, CCM2L, ACVR1C, ITGA7, PRRG1, GYG2, EPAS1, RASIP1, CHRDL1, AKR1C1, TNS2, ADAMTS5, ACSS2, NPR1, ITIH5, HLF, BIN1,
MCAM, ABCA9, PRKN, CNTFR, SRPX, ANXA1, SYNE1, AVPI1, CDH5, MGLL, LIFR, GNAI1, TXNIP, SVEP1, EHBP1, CYB5R3, GPRC5B, ZNF106, ARHGAP10, BHMT2, HSPA12B, MYL9, CCDC69, CRYBG3, CYYR1,
FMO2, ANGPTL4, ENPP2, PNPLA2, GPX3, SH3BP5, PALMD, KANK1, ADGRL3, SPTBN1, CAV1, DGAT2, EZH1, TWIST2, PPP1R14A, GNAL, LDHB, AKR1C2, PC, PPM1L, PLEKHM3, SLIT3, SORBS1, RDH5, FADS3,
CAVIN1, PPP1R15A, CEP68, LGI4, PALM2AKAP2, FZD4, MME, TMT1A, TNXB, EEPD1, SFRP1, SH3BGRL2, CCDC50, CA4, MAOA, ACACB, ACSL1, CD36, TGFBR2, LMOD1, PDE2A, CLMP, MYH11, KALRN, HOXA5,
TUBB6, LOXL4, KCNAB1, ITSN1, PLXNA4, IGF1, DDR2, TINAGL1, GPR146, DIAPH2, ADH1A, KIAA0408, GABARAPL1, TMOD1, ANKRD35, PREX2, ANKRD29, MAMDC2, GPD1, APCDD1, FGD4, GHR, DMD, TF, ADH1C,
RNF150, NTRK2, ADIRF, LEP, CDC14B, EBF3, NATD1, FREM1, MTURN, JAM2, PLPP1, TSHZ2, SYN2, BMP5, NAALAD2, CD34, OPTN, ROBO4, SLC29A4, ARHGAP20, DHRS3, CAT, ATOH8, GPAM, AVPR2,
AOC3, MTARC1, PHLDB1, MEOX1, NDRG2, DENND2A, PDE3B, EGFL7, KANK3, EBF1, SYNE3, LIPE, SCN4B, PPARG, PLA2G4A, KLB, MMRN2, CACHD1, ZNF219, SHE, AQP1, ABCA8, AK4, TNS1, TLN2,
RAPGEF3, PDZD2, PEAR1, FAM107A, CD300LG, ANGPT1, EFNB1, MOCS1, SYNPO2, DEPP1, FHL1, KCNIP2, SIK2, STOX2, ARHGAP21, MYOM1, TACC1, PCDH9, LDB2, RRAGD, AKAP12, MRAS, AIF1L, WASF3, MAML2,
TYRO3, CAVIN2, ALDH1L1, ALDH1A2, CDH23, CCL14, CRYAB, SLC19A3, PALM, RBMS3, BTNL9, F8, PLIN1, ATP1A2, GYPC, EHD2, CEP112, PLIN4, NFIB, TMEM220, LIMS2, PLSCR4, SEMA3G, CPNE2, ALDH2,
ADH1B, CYRIA, MET, THRB, EGFLAM, AQP7, RPS6KA2, EGFR, PTPRB, FAM13A, PTPRS, NMT2, S100B, SLC16A7, GSN, SH3D19, VWF, VSIR, TRIOBP, CFD, FRMD4A, EPB41L2, PLPP3, ABCA6, CDKN1C

Study: GSE103001
